# CPC006 MCF7 24H-chaetocin-0.08

Organism: Homo sapiens
Source: Enrichr library LINCS L1000 Chem Pert
Set type: genes differentially expressed after treatment with a drug or compound
Resource: https://clue.io/

Up-regulated or higher (187):
AASS ABCA1 ABHD6 ACAA2 ACAN ADCYAP1 AGFG2 AGPAT3 AGPAT4 AIRIM AK2 AKAP8L ALDH18A1 ALDH9A1 ALDOB ALOX5AP AMT AMZ2 ANGPT2 ANKRD12 APBB2 ARF4 ARHGAP12 ARHGEF10 ARPP19
ASB4 ATF4 ATP2B2 ATP6V0A1 ATRAID AURKA B3GALT1 BCAS3 BEST2 BTF3 BTG3 C2orf68 CA3 CA4 CAPG CAPN10 CARD10 CASKIN2 CAST CCDC144A CCDC30 CCL19 CCL5 CCND2 CCR9
CD40 CD47 CD81 CDC45 CDH3 CDHR1 CDY1 CFAP68 CFH CHN2 CLCN3 CLCN4 CLEC1B CLN3 COPZ2 CRYGC CTSS CYLD DBI DDX56 DECR2 DICER1 DKFZP434A062 DNAJC22 DNMT1
DPM2 DUSP22 EDA2R EDEM3 EEF1D EHMT1 EIF3A ENDOU EP300 EPHX2 ERGIC3 ERLIN1 ETV2 FAH FOXI1 FUT1 GATA1 GMFB GREB1 GRM1 H2BC5 HACD3 HDAC6 HHLA1 HIGD1B
HIGD2A HLA-DRB4 HNRNPDL HNRNPF HNRNPH2 HS3ST3A1 HSP90B1 HSPA13 HSPH1 IER3 IFNGR1 IFT122 IGF1R IGHM IKZF4 INPP5B INVS IQGAP1 ITGB1BP1 KCND3 KCNJ12 KCNK7 KCNS3 KRT5 LAP3
LIG3 LST1 MACF1 MAPKBP1 MBNL1 MBNL2 MELK MIA2 MISP NHLRC2 NOC2L NOSIP NPAT NPR1 NREP NRP2 NTRK2 NUP62 OAT OGFRL1 OGT OXSM PCDH1 PCLAF PDGFRA
PIK3C3 PKLR PKP3 PLS1 PPP3CA PRAMEF11 PRAMEF12 PROM1 PTK2B PTN PUS7L PWP1 RAB14 RBFOX1 RGS2 RNF34 RPAP1 RPL18 RSU1 SFRP1 SKIC2 SLC25A13 SNHG20 SOX11 ST3GAL5
SYNGR3 TAFAZZIN TCP11L1 TEAD3 TFDP2 TLR5 TMEM258 TRAPPC3 UGCG WASHC3 WNT7A WSB2

Down-regulated or lower (102):
CRK FZD9 TACC2 COX7B ASGR1 GINS3 ATP6V0A2 CD6 INF2 ATMIN NVL HFE MYOZ1 ASMT EMC9 CHKA ATP6V1D NET1 SLC25A5 PHGDH ATIC GUCY1A2 DENND3 TGOLN2 CHAT
EDEM1 OGG1 GPD2 COBLL1 MNAT1 ATP2A3 ASAH1 APAF1 GPR161 HOXD10 CLTB NUBP2 ERG28 EBP HUNK BBS4 ABHD4 ETV4 ZNF446 ARF1 DIMT1 COIL CLCA1 HAUS7 WBP1L
FBLN2 CENPS GNPAT DDX47 DPP6 CNTNAP1 POP4 EXT2 ANKRD1 ATXN7L1 IFFO1 ADH5 TENT4A SIRAL2 ARPP19 RPS6 AAGAB ARL6IP4 COPB2 GABPB1-IT1 HMGCS1 YJU2 SYNE2 SMNDC1 RPL39L
CAPRIN2 ARHGAP35 LSM6 KIFBP ART3 FRZB DUSP14 AKAP13 BUB1B ATP5ME FBRS ITGB4 CREBBP CDK16 CAPNS1 PREPL GRM4 CTSD CDK4 RALB MSH6 FPGT ADRB2 TRAPPC6A AGK
EFCAB14 ING1
